EMD-1214063
Homo sapiens, Enrichr library LINCS L1000 Chem Pert Consensus Sigs

Set type: genes differentially expressed after treatment with a drug or compound
Resource: https://maayanlab.cloud/sigcom-lincs/#/Download

Up-regulated or higher (246):
CFH, MBOAT7, AFF1, LUM, SMC1A, FSTL1, MAPKAPK2, SCD, LSS, RPS4Y1, CYP3A5, CRISP3, DBI, GPNMB, RFTN1, FBXW12, NXN, TPSB2, HEATR1, DAPK1, MYH10, TJP2, PXDN, FBP1, TACC2,
HSD17B7, KLK11, ZNF185, AMIGO2, GOLGA8A, SEPHS2, ITPR2, ABCC1, ACACA, FKBP11, CYP1B1, PPM1H, TCAF1, MCOLN1, FGFR1, SEC14L1, FDPS, SPOCK1, ECPAS, SCGB2A2, CTBP2, IL32, UGT2B4, GNAS, RGS4,
HMGCR, SUV39H1, JADE3, HERC1, SPARC, ZNF589, ZNF106, CNDP2, KIF14, CIAO3, TFPI, WDR13, HMGB3, STAP2, MTF2, SPRR2B, FASN, PDLIM5, CCP110, LDLR, PAPSS2, LIPG, FUCA1, PHACTR2, CBX1,
JMJD6, CDK19, LRP4, IFI27, SLTM, BMP7, NOTCH2NLA, STX3, CD320, REEP1, ATP6AP1, SLC12A2, MYH11, HMGCS1, MYO6, TLR4, ELAC2, NELL2, RAB29, AMACR, COL1A1, ATP8A1, PANK3, MET, PILRB,
FDFT1, MSMO1, DNM1L, RAB33A, RSRP1, NPIPA1, EBP, USP7, CFTR, DTL, SLC38A1, SC5D, EEF1A2, RRAGC, DOCK9, SECISBP2L, TPSAB1, TMX4, IGFBP6, DPP4, PLCB4, IGF2R, RRBP1, LRP8, RABEP2,
XPO7, FADS1, SLC2A10, TAC1, PTCH1, NPAS2, GALNT7, MGLL, INSIG1, COLEC12, GRAMD2B, ABCC4, ERG28, YTHDF1, CLIC3, KRT20, APOD, UCP2, DENND1B, TMEM100, AACS, PGD, PTPRE, HOXA10, RDH11,
DNAJB6, ACAT2, GUSB, SIGLEC15, TBCD, CACNA1D, IGFBP4, SYT1, TGM2, PRKCH, PLA2G2A, NRIP1, TMEM97, SLC46A3, CRYBG1, PQBP1, TLE4, ABCC5, PLXNA1, MYO5C, HDAC6, CYP2C18, BCAT1, UAP1L1, SOAT1,
SQLE, NR2F2, SLC2A6, CUX1, DHCR24, PNN, NCALD, CTPS1, SPRR3, FADS2, DST, SCGB1A1, KMT5B, ARHGDIB, NSDHL, BGN, SLC29A2, MAGED1, CYP51A1, MTMR9, FBLN1, DMXL2, IL1R1, BCAS1, CDC25B,
PKIA, CCNG2, GTF3C1, ACSL1, KBTBD11, DNM1, ZC3H11A, ACSL3, HECA, EXT1, LAMB1, RTN2, RELB, PLXND1, NEFH, P4HTM, LAMP5, MX1, C2CD5, TARP, ALDOC, KCTD3, LYPD3, SLCO4A1, FAM50A,
ETNK1, ABCA5, ELOVL4, ELOVL6, PCNA, DHCR7, TIMP1, CD9, ARG2, SACS, ATP9A, LPIN1, SFN, ITGBL1, SQSTM1, CD55, AMDHD2, SLIT2, GSPT2, IDI1, OPN3

Down-regulated or lower (243):
CCL8, CA2, AFP, RSL24D1, CCL20, AK4, HPCAL1, CKLF, RSL1D1, IDO1, DEFB1, SNX10, DRC9, EIF2S3, MRPS16, CITED2, AGT, MMP9, PSRC1, LAP3, UBE2V2, ARL3, MAGEA6, FCMR, RRP12,
G0S2, ADK, CEBPD, LYN, LYPLA1, EHBP1, SOX9, KLF6, STK17A, NT5E, TMEM106B, TMEM158, PNMA1, ASNS, SERP1, ADCY7, CD48, PLGRKT, RAB25, FCGBP, DAXX, HNRNPH1, GNG7, CPB1, PLAT,
LAPTM4B, DHDDS, DNAJC22, ID1, CDC42, CYTIP, NR4A2, BAMBI, WFDC2, COL4A6, SERPINI1, GDI2, RANBP1, SLC39A4, CLEC2B, DERA, GPX1, MRPL15, DNPH1, LY96, PLAAT1, PDZK1IP1, TAF10, TSPAN7, FYB1,
AIDA, ATF3, TPM4, CXCL2, PON3, POLR2L, CDC37L1, GFAP, CD83, NOTCH3, CSNK2A2, METTL5, EIF5A, MMP12, RTN3, DIRAS3, CD27, FOSB, EIF3M, CASP10, FOLR1, MT1H, PLAU, LCN2, SERPINB1,
CXCL5, GADD45A, KLF2, RNF167, CAPRIN1, NRN1, E2F2, TUBB2A, SIK1, PPID, PEG3, ASPH, POLR2I, P4HA1, CRYAB, C3, PDZK1, ARCN1, TCEAL2, URI1, STC1, LSM2, AKR7A3, NDUFB5, ZDHHC6,
TFPI2, PEA15, IFT46, PLIN1, DCAF10, ITGA6, GPER1, TRIB2, DNAJC12, HMBS, ARL2BP, CDKN2C, ITGB1BP1, HSPA8, ATP5MG, CRK, PLEKHF2, RPS26, MAMLD1, ALOX5AP, CHGB, YIPF5, SRPRA, ECI2, GLIPR1,
PADI2, MMP1, SELENOW, GSTM3, DKK1, EXOSC4, PDCD10, EFHD1, ALDOA, CCL2, SPP1, MT1G, PRKD3, ATP5MC3, TCL1A, CREB3, TBXA2R, GATM, AKR7A2, UFM1, AZGP1, CHAC1, CXCL1, S100B, ALOX5,
TFF1, KRT7, TMEM14B, CXCL8, FABP7, F3, NQO2, RNASE6, RGCC, HLA-DQA1, IRX5, PTP4A1, SSBP2, ACOX2, MT1X, NMU, CTSS, CDH3, KRT19, ELL2, MELK, CYBB, PLAC8, MOK, EAF2,
ATRAID, KYNU, GYG2, RCAN1, CXCL11, ITM2A, NCAM1, MRPS18A, MT1F, HOXB7, NUDT3, HAUS4, MT1E, PMAIP1, AZIN1, TOX3, SRC, NQO1, AGPAT1, POSTN, ETS1, HLTF, AP1S2, GNG11, ID3,
CASP1, GPN1, MT1HL1, ODC1, PEG10, LEF1, CXCL3, CRABP1, CXCL10, MAGEA3, RARRES1, SLC7A5, TNC, MEF2C, SPCS1, IL7R, PFN2, MINDY1
